Organism: Mus musculus
Source: Enrichr library RNAseq Automatic GEO Signatures Mouse
Set type: genes differentially expressed between conditions of a GEO RNA-seq study

Up-regulated or higher (250):
Wnt7b, Col6a4, Trmt1l, Asns, Nrip1, Slc18a1, Ecm1, Kctd21, Ubb, Frmd4b, Trim29, Tmem59, Ctsd, Spn, Gnptg, Fzd1, Ccdc12, Slc6a9, Pmp22, Mif-ps, Slc49a4, Scpep1, Slc7a11, Dctn4, Chd9,
Resf1, Tmem43, Fat1, Plekhg3, Lratd1, Flot1, Emb, Sema3c, Flrt2, Rnf149, Pllp, Rassf7, Map3k3, Cnbd2, Vps37c, Cfap47, Cldnd1, Plcg2, Jup, Mafg, Spry1, Pdlim2, Elovl1, Prss3b, Phyh,
Mindy3, Mindy1, Sco2, Hsdl2, 9130213A22Rik, Spsb2, Scn1b, Klf6, Osmr, Zfp1009, Atp6v0c, Havcr2, Prnp, Snx33, BC035947, Txnip, Taf8, Ltbp4, Cnot4, Camk1d, Vcam1, Tprg1l, Tmem176b, Nit1, Zfp709,
Laptm4b, Atp6v0b, Ttc22, Sqstm1, Nek7, Arrdc4, Efna3, Fbxo24, Cars1, Myof, Mterf4, Snai2, Aldh1a3, Npr1, Wdr44, H3c14, Slc3a2, Hint3, Elovl7, Dnase1l1, Ddr2, Cpne8, RP23-328F3.4, Slc17a9, Robo2,
Irf3, Ubl7, Tagap, Dedd2, Klf13, Zfp53, Miga1, Pls3, Sdf2, Dst, Sbsn, Dll1, Plcb1, Rfk, Spop, Per1, Fst, Lrrc66, Eif1, Filip1l, Pld3, Cd86, Dhx40, Bco2, Jdp2,
Asgr1, Il1rl2, Ccdc32, Fbxo9, Slc35d1, Klf10, Rpain, Ube2d1, Tsc22d3, Moxd1, Il18, Arid5a, Ube2ql1, Pglyrp4, Cnnm2, Thap2, Ovol2, Bcl6, Znrf2, Sorcs2, Hr, Psen1, Dctn2, P2ry1, Dsg3,
Tmprss11e, Hs6st1, Adap1, Bcl2a1a, Cr1l, Yipf4, Ablim1, Caml, Bhlhe41, Smap2, Dgka, Slc46a2, Nupr1, Nuak2, Csk, Smg9, Ccn2, Dedd, G6B, Rnf180, B4galnt1, Pck2, Tgm1, F5, Ubald2,
Zfand3, Itga3, Klf9, H2ac19, Ttc17, Cnppd1, Gm21988, Lrrc8a, Reep6, Lbh, Card6, Steap2, Sult2b1, Ccdc90b, Spata2l, Mtcl1, BC003331, Acadl, Map3k6, Crybg3, Il34, Morc3, Gm7367, Agap2, Itgb4,
Trp53inp1, Cdkn2b, Zfp874a, Herpud1, Rnf114, Amfr, Sgk1, Irf2, Zfp691, Trabd2b, Il1r1, S100a14, Slc16a13, Tmem176a, Cep85, Ly6g6c, Duxbl1, Foxq1, Zfp7, Fam161a, Ube2r2, Tmprss4, Prkcsh, Atosb, Trim8,
Plekhm1, Trim66, Ubc, Ly6g6e, Ppp3ca, Nr1h3, Kctd1, Dsc2, Tuba8, Cnr2, Herpud2, Gm18537, Rnf185, Babam2, Ptger4, Atf5, Eif4ebp1, Scarb2, Fuca2, Foxo1, Sfrp5, Baiap2, B3gnt3, Klhdc8a, Mafb

Down-regulated or lower (250):
Gpi1, Aire, U2surp, Cplane1, Supt16, Srp54a, Nol4l, Ppme1, Scd2, Parpbp, Rexo1, Mtmr4, Vps50, Tarbp1, Nfxl1, Tle4, Gstk1, Bpgm, Npas4, Naa50, Rad54l2, Tlx3, Pgam1, Gm14288, Phactr1,
Mphosph6, Haus2, Elp1, Cdc25a, Cox11, Adamts9, Adh5, Dipk1b, Elovl6, Nos2, Fdft1, Piga, Nes, Dnajc5, Gm15725, Ufsp2, Ranbp2, Osbpl10, Prss35, Psme4, Ugdh, Pald1, Evc2, Slc2a1, Pdk1,
Arhgef19, Pank3, Anapc4, Mypop, Stox2, Map3k4, C77370, Slc16a3, Tmed8, Cwc27, Rabl6, Slc25a15, Casp3, Sema4g, Gys1, Pik3r2, Efhd1, Anp32a, Ung, Slc25a13, Srp54b, Snx25, Rnaseh2b, Trnau1ap, Myrfl,
Gpr15lg, Apln, Serpine1, Cep250, Ppp1r3b, Sfxn2, P4ha1, Mageh1, Cox4i2, Zfp292, Zfp507, Ldha, Adamts4, Asph, Insig1, Ca9, Apold1, Taf7, Casp8ap2, Zfp770, Haus6, Gm17455, Mgarp, Rnf144a, Dhx30,
5730455P16Rik, Hmgcs1, Eif3m, Tpi1, Thoc3, Tcerg1, Brwd3, Zfp41, Ak4, Nol7, Rhobtb3, Fbxo17, Sccpdh, Gm30191, Brpf1, Polr1g, Espn, Ntmt1, Fyttd1, Thrap3, Smtnl2, Agfg2, Pfkfb3, Apol10b, 1810024B03Rik,
Phf14, Gja4, Rnf145, Plod1, Tdg, Nek1, Map2k1, Dnajc15, Cep68, Phf20, Hook1, Rgs16, Acad8, Gapdh, Tmem263, Klhl4, Ccdc74a, Egln3, Pkm, Gm6210, Pgk1, Nnat, Kbtbd7, Gm7336, Pgf,
Msto1, Mef2c, Dgki, Elp6, Gm5138, Ddx51, Cep131, Gnai1, Alg6, Ralb, Ccnd1, Rlf, Narf, Zbtb33, Grhpr, Akap19, Wdr6, Gtf2h4, Gm9761, Cdh4, Vegfa, Zfp143, Dcaf7, Ero1a, Pgm2,
Nans, Ppp1r3g, Intu, Pam16, Pfkl, Gls2, Rps6kb1, Orc3, Hnrnph2, Rnf20, Ralgapa2, Eno1, Scaf11, Tmem44, Has2, Zfp91, Gm5537, Slc25a10, Ddx41, Golm2, Armh4, Lonrf3, Dlx4, Duxbl1, Ankrd37,
Hddc2, Alkbh8, Sprr2h, BC003965, Gas2l3, Mpp2, Ddx3x, Oxct2b, Cand1, Prkag3, Gjb3, RP23-434H18.4, Gipr, Bnip3, Fam162a, Map2k6, Slc25a25, Sfxn5, mt-Co1, Slain1, Alkbh5, Lrfn1, Tet1, Evc, Vstm5,
S1pr3, Tfrc, Prelid2, Actr1b, Seh1l, Rbm34, Lrrn1, Slc2a10, Egln1, Higd1a, Gm2574, Cwc22, Sec24d, Slc25a1, Eme2, Atp6v1c2, Lss, Stard4, Cmss1, Gcfc2, Bnip3l, Mccc2, Aacs, Oit3, Zcchc18

Set: Using Mmtv-Wnt1 Treated E7386 GSE158713 1
Study: GSE158713
